Organism: Mus musculus
Source: Enrichr library RNAseq Automatic GEO Signatures Mouse
Set type: genes differentially expressed between conditions of a GEO RNA-seq study

Up-regulated or higher (250):
9930111J21Rik2, Abtb2, Acad9, Acod1, Adgrg6, Adora2a, AI607873, Ampd3, Ankrd33b, Arg2, Arid4b, Arid5a, Arrdc4, Atp2b4, Baz1a, Bcl2a1d, Bdp1, Btg1, Calcrl, Carhsp1, Casp4, Ccl3, Ccl4, Ccl5, Ccl7,
Ccng2, Ccrl2, Cd14, Cd274, Cd34, Cd38, Cd40, Cd44, Cd69, Cers6, Ces2b, Cflar, Chd1, Chd7, Clec4e, Clic4, Cmpk2, Cpa6, Cpeb4, Csrnp1, Cxcl1, Cxcl10, Cxcl2, Cxcl3, Cyp4x1,
Daam1, Daxx, Dst, Dtnb, Dtx3l, Dusp1, Dusp16, Dyrk2, Edn1, Eea1, Eeig2, Ehd1, Ets2, Ext1, Fam177a, Fam177a2, Fam229b, Filip1l, Fnbp4, Fosl1, Fosl2, Foxp4, Fpr1, Furin, Gbp3,
Gbp5, Gbp6, Gch1, Gdf15, Gem, Gls, Gm12250, Gm14735, GM21897, Gm28362, Gm43498, Gm6480, Gvin4, H2-Q6, H2-Q7, Hacd1, Hbegf, Helz2, Herc6, Hipk2, Hivep1, Hivep3, Hk2, Cpd, Hsd3b2,
Htra4, Icam1, Ier3, Ifi203, Ifi204, Ifi205, Ifi209, Ifi211, Ifi47, Ifih1, Ifit1, Ifit2, Il12b, Il1a, Il1b, Il27, Inhba, Ino80d, Irf1, Irgm1, Isg15, Itgav, Jak2, Jarid2, Junb,
Kdm6b, Klf6, Kpna3, Larp1, Lcp2, Lrch1, Lrrfip2, Maff, Mafk, Malt1, Mapkapk2, Marcksl1, Mcmdc2, Mdm2, Med13, Mefv, Met, Mex3c, Mid1, Mki67, Mllt6, Mndal, Mob1b, Mrgprc2-ps, Mtmr14,
Mx1, Mx2, N4bp1, Naa25, Nfat5, Nfkb1, Nfkb2, Nfkbia, Nfkbib, Nfkbie, Nfkbiz, Nlrp3, Nsd3, Oasl1, Olr1, Oser1, Osgin2, Osm, Parp14, Pde4b, Peli1, Pim1, Plagl2, Plaur, Plek,
Plk2, Pml, Pnrc1, Ppp1r15a, Ppp4r2, Ptges, Ptgs2, Ptprj, Pvr, Rab11fip1, Rabgef1, Ralgds, Rapgef2, Rasgrp1, Rbbp8, Rbm15, Rc3h1, Rel, Rest, Ripk2, Rnd1, Rnd3, Zfp36, Rnf19b, Rrm1,
Rsad2, Sdc4, Serpine1, Setdb2, Skil, Slc16a1, Slc7a11, Slfn2, Slfn3, Slfn8, Slfn9, Smg7, Socs3, Sp140, Spred1, Spryd7, Sqstm1, St3gal1, Stk38l, Stk40, Stx11, Stx3, Tab2, Tank, Taok1,
Tent4a, Tet2, Tiparp, Tlk2, Tmem132a, Tnf, Tnfaip3, Tnfrsf10b, Tnfsf15, Tnip1, Tor1aip2, Traf1, Trip10, Txnrd1, Ugcg, Vmn1r58, Whamm, Zbed6, Zc3h12a, Zc3h12c, Zc3h7a, Zc3hav1, Zcchc2, Zfp800, Znfx1

Down-regulated or lower (250):
Ap1b1, Zfp704, Ndufb9, Nes, Hip1, Cd200r1, Rinl, Arhgap18, Sash3, Arhgap19, Tsc22d3, Vps8, Oma1, B4galt6, Arhgap9, Arl11, Ccdc125, Rxra, Gtf2i, Dnmt3a, Sgsh, Trf, Ctsk, Mamdc2, Elp2,
Tifab, Slc37a2, Rnf150, Chst12, Rassf2, Tmem120a, Arhgef18, Rnf144b, Aldh3b1, Ei24, Otulinl, Cenpb, Mthfd1, Plin3, Tfeb, Amdhd2, Slc36a1, Cep250, Irf2bp2, Daglb, Fblim1, Hs1bp3, Itgax, Stard9, Rars2,
Nagk, Fdft1, Inpp5d, Rab3il1, Mtmr4, Eepd1, Arrdc3, Polr2e, Ssbp4, Snapin, Tecpr1, Gpcpd1, Abi3, Gart, N4bp2l1, Atp6v0d2, Mknk1, Mast3, Tmem19, Def8, Plcb2, Sumo3, Wdr41, Ufl1, Pwwp2b,
Rcan3, Mfsd12, Plxdc1, Cgnl1, Epb41, Elp3, Ypel3, Rbl2, Knop1, Tmem273, Dnmt1, Parvg, Nhsl3, Ptgr2, Cebpa, Xtbd1, Selenop, Idi1, Gtpbp8, Pygb, Wfs1, Nrros, Map4k1, Sesn1, Acox3,
Hyal1, Tpra1, Thbd, Nipsnap2, Gnpda1, Parp1, Tmem260, Htra2, Klhl17, Irag2, Tmem154, Myo18a, Ddi2, Rasa3, Gpr65, Acadm, Gm4631, Nsf, Gpr146, Coro1c, Galnt4, Tk2, Cnr2, Add1, Idh1,
Tmem65, Tnfrsf13b, Lpin1, Dgkz, Snx5, Fabp5, Fam78b, Thyn1, Sdhb, Tbc1d2, Cerk, Septin9, Ppp1r21, Ivd, Slc38a12, Abhd17a, Samd1, Cdk19, Cdca7l, Dpp3, Ankmy2, Mindy2, Ttyh2, Dbp, Klc4,
Coq9, Pparg, Rfc1, Farsb, Gng2, Naip1, Palm, Slc45a4, Aph1c, Vps53, Lamtor1, Rpa1, Arhgap45, Gdi1, Appl2, Rcbtb2, Mafb, Blvra, Tep1, Clec10a, Slc46a3, Lpar6, 6430548M08Rik, Bsn, St6gal1,
Ap5s1, Epb41l1, Vti1a, Dhx34, Tnfsfm13, Commd3, Iars2, Umps, Gnpat, Gas6, Tmem51, Tmem86a, Vsig4, Fgr, Cd300lb, Apobec1, Dglucy, Tbc1d14, Nfam1, Nat9, Pdxk, Mfsd11, Tmem268, Fech, Arhgef10l,
Tor4a, Stxbp2, Fes, Rgs18, Dio2, Prkaca, Snap47, Enc1, B3galnt1, Abcd2, Dhrs3, Rab11fip5, Mmut, Atp6v0a1, Dagla, Nbeal2, Tns1, Pycard, Rab7b, Nceh1, Shtn1, Fkbp15, Acaa2, Nfic, Slc27a1, Wdr11,
Crtap, Ergic1, Rnf187, Slc43a2, H1f0, Pik3r2, Ttyh3, Nav1, Myo7a, Aagab, Tsnax, Arrb1, Rps6ka1, Cdk20, Itga6, Mxd4, Rbfa, Lrsam1, Sephs2, Elmo2, Mlh3, Akap11, S1pr1, Fbxo32

Set: Mettl14 Bone Marrow-Derived Bmdm GSE153512 3
Study: GSE153512
